# MIA3

Organism: Homo sapiens
Source: Harmonizome dataset CM4AI KOLF21J CRISPRi Gene Perturbation Atlas
Set type: gene perturbation
Association: gene-gene perturbation associations by differential expression of gene A following perturbation of gene B
Measurement: gene expression by RNA-seq

melanoma inhibitory activity family, member 3.  (NCBI Entrez Gene Database, 375056)

Increased expression (201):
F5, ATP13A4, PTPN20, PANO1, UTS2B, TEKT5, H2BC1, DDN, HAO2, GPR132, STKLD1, SMPX, TSPAN1, FABP1, CCR8, PCDHA7, HBA2, GJC2, EPX, CYTH4, SUN3, BFSP2, PPBP, LAPTM5, SCGB3A1,
ALB, CD274, P2RY6, COL19A1, SLCO1B3, SHCBP1L, CFHR4, CFHR3, CST11, BTC, TRPV6, CXCL3, THRSP, SLC39A7, DIRAS2, GABRA4, TLX2, SIGLEC6, GFAP, ADAM33, APOA2, PEAR1, UNC13C, SOX14, TNFSF14,
PRSS41, TSGA13, DEFB124, FAM3D, KLHL33, TMOD4, SMIM40, G6PC1, BNIP5, H2BC3, TEX13C, LY6L, LHFPL7, FAM246C, OOSP4B, CIMIP3, FAM240A, SMIM42, PRR20G, SPDYE8, EPCIP, LY6S, DDC, TYROBP, CLDN16,
MTNR1B, IRF5, MSX2, LRTM3, GDF10, SH3TC1, RSRP1, MYOC, PTH, GPR83, FOXD4L1, HNF1B, HNF1A, GATA4, KHDC1L, OR51M1, RPL27, OR5BS1, C1orf146, ITGAM, BPIFB1, CPSF4L, SYNE2, SYN3, EDN3,
MRGPRE, LRCOL1, PNLIP, HGFAC, P2RX7, ERMN, PRSS54, UGT2B15, MAPK11, STMND1, TBC1D10C, F2RL3, MAB21L1, OSR1, DEFB135, EFCC1, OR13G1, MOS, DEFA6, AGAP2, CHIT1, ZC3H11D, SST, NPY1R, PATE4,
CYP26B1, MCCD1, GABRR2, GH1, CHRM4, FOXB2, MMP10, B3GNT8, CDCP2, GRP, MYL3, PRR29, GRIFIN, RNASE9, NEUROD4, EXOC4, ANGPTL3, SPDEF, PADI4, PSMA8, LYZL1, COPZ2, MAGED4, DLL4, ARL5A,
SYCP1, CLIC5, ACSS1, PCNX3, ELOF1, IL15RA, GALNT18, C1orf87, DAW1, DDB2, BEX1, PLEKHA5, MKRN2, HNRNPH1, PBRM1, CDH17, GSKIP, ARSK, KLF4, OTOA, RPL13A, TGFBR3L, PNKP, GPR34, TAF5,
PARP9, ZNF813, HS3ST3A1, H2AC4, ZDHHC5, MTUS2, ZNF454, ZNF568, EEF1D, COMTD1, TEDC2, C19orf84, BLOC1S2, WDR19, SLC2A11, COX5A, PDLIM2, EMC6, EEF1G, COX7C, CDKL4, SLC25A3, DUSP8, MRPL1, GSAP,
C21orf58

Decreased expression (109):
- SYT2 (synaptotagmin 2)
- ARMH3 (armadillo like helical domain containing 3)
- LGR6 (leucine rich repeat containing G protein-coupled receptor 6)
- PRRT1 (proline rich transmembrane protein 1)
- EFHB (EF-hand domain family member B)
- POLN (DNA polymerase nu)
- TNFAIP6 (TNF alpha induced protein 6)
- TUBB3 (tubulin beta 3 class III)
- OAS3 (2'-5'-oligoadenylate synthetase 3)
- ADGRF3 (adhesion G protein-coupled receptor F3)
- STPG4 (sperm-tail PG-rich repeat containing 4)
- SPMIP2 (sperm microtubule inner protein 2)
- DCAF4L1 (DDB1 and CUL4 associated factor 4 like 1)
- CCDC91 (coiled-coil domain containing 91)
- ALOX15B (arachidonate 15-lipoxygenase type B)
- ZNF441 (zinc finger protein 441)
- ISLR2 (immunoglobulin superfamily containing leucine rich repeat 2)
- KCTD4 (potassium channel tetramerization domain containing 4)
- PIK3C2G (phosphatidylinositol-4-phosphate 3-kinase catalytic subunit type 2 gamma)
- LKAAEAR1 (LKAAEAR motif containing 1)
- GALNT5 (polypeptide N-acetylgalactosaminyltransferase 5)
- CD8A (CD8 subunit alpha)
- RASL10A (RAS like family 10 member A)
- CHRNB3 (cholinergic receptor nicotinic beta 3 subunit)
- ELF4 (E74 like ETS transcription factor 4)
- TNFRSF6B (TNF receptor superfamily member 6b)
- OR2A42 (olfactory receptor family 2 subfamily A member 42)
- NXPE1 (neurexophilin and PC-esterase domain family member 1)
- DRICH1 (aspartate rich 1)
- MFAP5 (microfibril associated protein 5)
- PCDHB12 (protocadherin beta 12)
- B3GALT2 (beta-1,3-galactosyltransferase 2)
- SLC28A2 (solute carrier family 28 member 2)
- ABHD1 (abhydrolase domain containing 1)
- KLHL6 (kelch like family member 6)
- SLC6A12 (solute carrier family 6 member 12)
- FIBIN (fin bud initiation factor homolog)
- P2RX1 (purinergic receptor P2X 1)
- PCDHGA7 (protocadherin gamma subfamily A, 7)
- CRHR1 (corticotropin releasing hormone receptor 1)
- P2RY13 (purinergic receptor P2Y13)
- OR2A1 (olfactory receptor family 2 subfamily A member 1)
- TAFA3 (TAFA chemokine like family member 3)
- CTSF (cathepsin F)
- DND1 (DND microRNA-mediated repression inhibitor 1)
- CIMAP1D (CIMAP1 family member D)
- GOLGA8K (golgin A8 family member K)
- ADAMTSL4-AS2 (ADAMTSL4 antisense RNA 2)
- DGCR6 (DiGeorge syndrome critical region gene 6)
- CXCR4 (C-X-C motif chemokine receptor 4)
- DQX1 (DEAQ-box RNA dependent ATPase 1)
- FCN3 (ficolin 3)
- APOB (apolipoprotein B)
- PI4KA (phosphatidylinositol 4-kinase alpha)
- OR9A2 (olfactory receptor family 9 subfamily A member 2)
- RGS11 (regulator of G protein signaling 11)
- RAB35 (RAB35, member RAS oncogene family)
- GLO1 (glyoxalase I)
- DNAH7 (dynein axonemal heavy chain 7)
- ZNF585A (zinc finger protein 585A)
- OR52A1 (olfactory receptor family 52 subfamily A member 1)
- DNAI4 (dynein axonemal intermediate chain 4)
- DPP7 (dipeptidyl peptidase 7)
- GPR146 (G protein-coupled receptor 146)
- STK11 (serine/threonine kinase 11)
- HES6 (hes family bHLH transcription factor 6)
- GPM6B (glycoprotein M6B)
- SNUPN (snurportin 1)
- DHRS7 (dehydrogenase/reductase 7)
- HECTD4 (HECT domain E3 ubiquitin protein ligase 4)
- HHEX (hematopoietically expressed homeobox)
- PON3 (paraoxonase 3)
- ARF6 (ARF GTPase 6)
- TENM3 (teneurin transmembrane protein 3)
- NOSIP (nitric oxide synthase interacting protein)
- CHST14 (carbohydrate sulfotransferase 14)
- CHTF18 (chromosome transmission fidelity factor 18)
- BCAS1 (brain enriched myelin associated protein 1)
- CARS1 (cysteinyl-tRNA synthetase 1)
- CFP (complement factor properdin)
- FAM90A1 (family with sequence similarity 90 member A1)
- QPCTL (glutaminyl-peptide cyclotransferase like)
- NRROS (negative regulator of reactive oxygen species)
- CNTN2 (contactin 2)
- MX1 (MX dynamin like GTPase 1)
- ZC3H18 (zinc finger CCCH-type containing 18)
- PPWD1 (peptidylprolyl isomerase domain and WD repeat containing 1)
- ZDHHC19 (zDHHC palmitoyltransferase 19)
- GTF2F1 (general transcription factor IIF subunit 1)
- NES (nestin)
- SLC2A9 (solute carrier family 2 member 9)
- ADAP2 (ArfGAP with dual PH domains 2)
- HSPA13 (heat shock protein family A (Hsp70) member 13)
- ESR1 (estrogen receptor 1)
- NT5C (5', 3'-nucleotidase, cytosolic)
- COL26A1 (collagen type XXVI alpha 1 chain)
- NBPF10 (NBPF member 10)
- TRIM21 (tripartite motif containing 21)
- DNASE1L1 (deoxyribonuclease 1 like 1)
- DTNB (dystrobrevin beta)
- MOSPD1 (motile sperm domain containing 1)
- UVSSA (UV stimulated scaffold protein A)
- AK9 (adenylate kinase 9)
- UBAC2 (UBA domain containing 2)
- STRAP (serine/threonine kinase receptor associated protein)
- JUNB (JunB proto-oncogene, AP-1 transcription factor subunit)
- CD276 (CD276 molecule)
- ITGA2 (integrin subunit alpha 2)
- ZCCHC3 (zinc finger CCHC-type containing 3)
